HD Markers In hESCs GSE34201
Homo sapiens, Enrichr library HDSigDB Human 2021

Study: GSE34201
Set type: gene signatures collected for Huntington's disease research
Resource: https://www.hdinhd.org/

Genes (515):
TEAD4 PCK2 NAB2 ZNF518B FXYD1 DPEP3 ZNF280C LRRN3 TMEM51 PTGES MRPL57 PEDS1 RHOBTB3 SOCS1 SPA17 TDRD7 TUBA4A MTCL2 FXYD5 UPRT MACROH2A1 ORM2 THBS2 SLC16A9 TBC1D19
CGB3 ASXL1 EVI5L CGB2 TEX14 PNMA2 DNMT3A GATA3 MTDH FOXD1 MEST CLEC4G ANKRD34B NLGN4X SPINK2 BNIPL PPIA SHTN1 DPPA2 NRP1 ID2 FAM227B OPN3 ORM1 CGB7
DHDH ZNF558 NUP50 ZNF471 ZNF398 CBX4 AAMDC ZNF585A ELOB IFI27L2 BUB1B RGL1 SEPTIN5 IFT52 ZNF280D PROS1 ENOX2 TFAP2A SVOPL TCEAL7 ANGPTL2 L1TD1 UBC TSLIG1 FZD3
CDK10 HNRNPDL SRY NAP1L5 DIDO1 CCL26 PRORSD1P IFI27L1 LIN7B ACOT4 TMEM256 GABRB3 ETV6 DLD ACTC1 DET1 ZFHX4 DPPA3 JAG2 SPIDR BCCIP ZXDA SLC35D3 USP44 PEBP1
ALKAL2 PLEKHB1 FXYD7 PLS3 SRSF12 ICE2 PPARGC1B CKLF EPB41L5 CDK19 GLB1L3 MTUS1 CCDC137 HLA-DRB5 GALR2 VSNL1 CCM2L USP48 LAPTM4A TMT1A LINC01089 DYNLT2B DLX5 NANOGP8 COX7A1
RARB IQCK SYNGR1 HBA2 CAMKK2 PUDP HSP90AA4P KBTBD8 FBN2 VASH2 MIB2 PHKA2 CXCL6 CXCL5 RLN1 PRKCA FIGNL2 BCDIN3D PRR36 SLC22A23 RPSA2 ARNT2 AJAP1 ECEL1 LHB
PJA1 LRRC20 SOX8 SLC39A8 TAMM41 FAM169A DHRS4L2 PHB2 AK4 NR2F2 ZXDB ASB9 RESF1 TMEM79 CASK SERP2 AK4P3 ANKLE1 PCLAF SESN3 ETV4 RNASEL GMPPA IRX3 TMEM263
RFLNB RRAGB BMF ING5 RBM46 MRPL19 ZDHHC22 MRPL38 DPPA5 OLFML2A HCK USP9Y CGAS RXRA B4GALT6 TAGLN3 ARK2C SCG5 GABBR2 PXYLP1 MYO19 PPP1R17 PLCL2 CD9 KCTD10
SCARF2 HMGB1 GOLT1B ADAMTS8 CCL28 KCNH6 CBLN1 ARMH4 KCND2 DRC4 ZNF124 AIM2 CRYBA4 GCGR PLPP2 HS6ST2 MALL TBX1 CALCR BCR ERCC8 ZNF136 MAPK10 NANOG CGB8
P4HA1 WSB2 CBR3 PLA2G7 FGF19 SLCO4C1 HLA-DRB1 NLRP7 CNTN4 FAM124A ASB8 REPS2 ALOX5 RBM41 SNHG5 CD19 MAP2K3 TSPYL5 ZNF670 DNASE1L1 ZNF557 FOLR1 SERPINB1 ZNF667 MACROH2A2
BRWD3 SLC38A2 PRKAR1B IFI27 WLS NLRP1 RDM1 IL13RA1 NANOGP1 RNF144A FOXJ1 ZSCAN2 PCSK9 PYGL PIWIL2 VTCN1 LHX4 SGSH GCNT2 ADGRG1 GSDME TRIOBP NLGN4Y AKAP1 WDR11
STEAP1 DTWD2 CTNNB1 GSE1 LARP4 ADRM1 CGB5 TBC1D23 DGCR8 C1S XAB2 NPTX1 SDK2 SSTR2 TFPI SFRP1 SUSD2 GDF3 NECTIN1 HSPA5 NDUFAF3 FHOD3 COMT ATXN7L2 THY1
DHX32 BCL11B ABHD12B SOCS2 GNPNAT1 PTGFRN TST EPHX1 PRDM14 NIPAL3 NAP1L1 SOX4 THAP1 PRKD1 LRRTM1 CABP7 RHOB SH3PXD2A RBPJ TBL1Y HSP90AA1 CLDN14 HK1 AGL ANXA9
PEDS1-UBE2V1 FLRT3 ASB7 PAK2 DUSP5 SOX9 ETV5 SARS2 TNFRSF8 NHS CHPT1 GEMIN8 ACTA2 OSBPL8 FAM161A SNORA64 TSPAN13 TMEM201 FLVCR1 PRRG1 SOX18 NLRP2 CHCHD2P9 IRX4 PRR35
BCOR PCDHA3 P2RX2 ARRB1 CHST9 DRC11 RASGRP2 ARHGDIA DHRS4 GAMT BMP1 MYOM2 MYL4 RFX1 RAD51C EML1 IDO1 DAGLA ANO9 KHDC3L TMLHE RPSA TPM4 TSC22D3 TCEAL9
ATP9A FBLN1 WIF1 RBM47 CGB1 HDAC6 AGPAT2 IKBIP IGFLR1 CA4 SAMD3 MOSPD2 FZD5 SLC10A4 ERAS LCK CCDC92 RAB34 PKIB LMOD3 HLA-DRB3 CAT SBDS UTF1 LHX3
LARP6 CD99L2 MAP10 SYNGR3 HBA1 SPTSSB UBE2A TBL1X BTG2 AMOT LACTB2 RB1 NKX6-2 GPC3 GRP PLEKHA2 GRHL2 NUS1 STEAP1B RADX MSH2 TNFRSF19 SYPL2 THNSL2 SNCA
MAF ZNF839 MN1 NFATC1 EPHA4 NOP2 GPAM WDR72 PRUNE2 CCDC32 ZBTB44 AK2 KCNG1 SYNE4 LIMCH1 MX1 ADAMTSL2 NLRP12 ETFBKMT MX2 RSPO3 ZFP42 MAP2 DHRS4L1 ARRDC3
PSRC1 GRM3 CC2D2A ETNK1 COL7A1 TERF1 TMEM169 KLHL22 ASPSCR1 HLA-DRB4 CDH6 MED14 ZNF585B IFRD1 CCDC167 PAICS RAB15 RPP25L LY6E MMP10 SMAD6 FGF13 XPNPEP3 MEIS2 TMSB15A
SLC26A6 GALNT9 TEDC1 EID2B SPRY4 QPCT HSF2 FGF2 SCGB3A2 CHCHD2 E2F2 NOS2 MRPL43 CHST13 RLN2 ODC1 HSPB8 RORB CHST8 NLGN3 NCALD BFSP1 UCKL1 KIFAP3 SEC11C
RNF212 ZNF770 CHD7 EPDR1 MYBPC2 MED25 HPDL AOX1 IQGAP1 PTPN13 FEZ1 HAS3 SH3KBP1 IER5 LRRFIP1
